Organism: Homo sapiens
Source: Enrichr library LINCS L1000 Chem Pert
Set type: genes differentially expressed after treatment with a drug or compound
Resource: https://clue.io/

Up-regulated or higher (84):
A2M, ADGRG2, ALDH5A1, AREG, ASPN, BAD, BEX3, BPHL, BST2, C14orf132, CALM3, CAMKK2, CD9, CDKN1A, CEBPD, COL21A1, COL3A1, CPM, CRELD2, CTBP2, CTSK, CYP4B1, DDIT4, DTX4, ECH1,
EIF2S3, EMP2, EPHX1, ERGIC2, FBLN1, FGFR2, GABRP, GNB5, GRAMD1C, GULP1, HOXA5, HOXB6, HOXB7, IFI27, IFI44, IFI44L, IFI6, IFIT1, IFIT2, IFIT3, ISG15, ISYNA1, LAMP3, LIG1, LMO3,
LY6E, MPDZ, MTUS1, MX1, NFIB, NPY1R, NR2F1, NT5E, OASL, P4HTM, PBX1, PCSK1N, PDCD4, PDE1A, PEG10, PNMA8A, PSD3, PSIP1, PTGDS, RGS2, RSAD2, SCGB1D2, SCGB2A1, SCNN1A, ST3GAL5,
STAT1, TCEAL9, TCF7L2, TMT1A, TNFSF10, TSC22D1, USP18, WFDC1, WSB1

Down-regulated or lower (96):
- PDLIM5 (PDZ and LIM domain 5)
- SLC2A1 (solute carrier family 2 member 1)
- C6orf62 (chromosome 6 open reading frame 62)
- NNMT (nicotinamide N-methyltransferase)
- SLC7A11 (solute carrier family 7 member 11)
- EIF5A (eukaryotic translation initiation factor 5A)
- CHI3L2 (chitinase 3 like 2)
- AK4 (adenylate kinase 4)
- RHOB (ras homolog family member B)
- MOK (MOK protein kinase)
- CEMIP (cell migration inducing hyaluronidase 1)
- FOXD1 (forkhead box D1)
- XBP1 (X-box binding protein 1)
- NREP (neuronal regeneration related protein)
- PRDX4 (peroxiredoxin 4)
- BCAT1 (branched chain amino acid transaminase 1)
- LOX (lysyl oxidase)
- PRSS23 (serine protease 23)
- SQLE (squalene epoxidase)
- DACT1 (dishevelled binding antagonist of beta catenin 1)
- RASA1 (RAS p21 protein activator 1)
- RGS4 (regulator of G protein signaling 4)
- AUTS2 (activator of transcription and developmental regulator AUTS2)
- VOPP1 (VOPP1 WW domain binding protein)
- DHCR7 (7-dehydrocholesterol reductase)
- HAS2 (hyaluronan synthase 2)
- JCHAIN (joining chain of multimeric IgA and IgM)
- MARCKS (myristoylated alanine rich protein kinase C substrate)
- ME1 (malic enzyme 1)
- ENC1 (ectodermal-neural cortex 1)
- IGHM (immunoglobulin heavy constant mu)
- ENO1 (enolase 1)
- CXCL1 (C-X-C motif chemokine ligand 1)
- FDFT1 (farnesyl-diphosphate farnesyltransferase 1)
- DOK5 (docking protein 5)
- SPRR2B (small proline rich protein 2B)
- CFLAR (CASP8 and FADD like apoptosis regulator)
- PEA15 (proliferation and apoptosis adaptor protein 15)
- WNT5B (Wnt family member 5B)
- NEK7 (NIMA related kinase 7)
- TGFBI (transforming growth factor beta induced)
- INSIG1 (insulin induced gene 1)
- EPHB2 (EPH receptor B2)
- TM4SF1 (transmembrane 4 L six family member 1)
- MICALL1 (MICAL like 1)
- TCN1 (transcobalamin 1)
- PYCR1 (pyrroline-5-carboxylate reductase 1)
- G0S2 (G0/G1 switch 2)
- FILIP1L (filamin A interacting protein 1 like)
- IGFBP3 (insulin like growth factor binding protein 3)
- CYP51A1 (cytochrome P450 family 51 subfamily A member 1)
- GLIPR1 (GLI pathogenesis related 1)
- GPX2 (glutathione peroxidase 2)
- CX3CR1 (C-X3-C motif chemokine receptor 1)
- ODC1 (ornithine decarboxylase 1)
- OXTR (oxytocin receptor)
- TPM4 (tropomyosin 4)
- RSU1 (Ras suppressor protein 1)
- SERPINE1 (serpin family E member 1)
- LDLR (low density lipoprotein receptor)
- LCN2 (lipocalin 2)
- AXL (AXL receptor tyrosine kinase)
- TAGLN2 (transgelin 2)
- PDGFC (platelet derived growth factor C)
- YWHAE (tyrosine 3-monooxygenase/tryptophan 5-monooxygenase activation protein epsilon)
- TNFRSF11B (TNF receptor superfamily member 11b)
- MICAL2 (microtubule associated monooxygenase, calponin and LIM domain containing 2)
- IDI1 (isopentenyl-diphosphate delta isomerase 1)
- CCL2 (C-C motif chemokine ligand 2)
- FABP5 (fatty acid binding protein 5)
- INHBA (inhibin subunit beta A)
- KRT16 (keratin 16)
- IFRD2 (interferon related developmental regulator 2)
- YTHDF1 (YTH N6-methyladenosine RNA binding protein F1)
- SOX9 (SRY-box transcription factor 9)
- SCD (stearoyl-CoA desaturase)
- MSMO1 (methylsterol monooxygenase 1)
- SMURF2 (SMAD specific E3 ubiquitin protein ligase 2)
- UGCG (UDP-glucose ceramide glucosyltransferase)
- TPM1 (tropomyosin 1)
- SERPINB2 (serpin family B member 2)
- HMGCS1 (3-hydroxy-3-methylglutaryl-CoA synthase 1)
- DUSP10 (dual specificity phosphatase 10)
- IER3 (immediate early response 3)
- SLC16A1 (solute carrier family 16 member 1)
- MRPL12 (mitochondrial ribosomal protein L12)
- JMJD6 (jumonji domain containing 6, arginine demethylase and lysine hydroxylase)
- STC2 (stanniocalcin 2)
- HSPB8 (heat shock protein family B (small) member 8)
- EIF5 (eukaryotic translation initiation factor 5)
- ADAM12 (ADAM metallopeptidase domain 12)
- KRT6B (keratin 6B)
- SACS (sacsin molecular chaperone)
- TNC (tenascin C)
- PNMA2 (PNMA family member 2)
- BBOX1 (gamma-butyrobetaine hydroxylase 1)

Gene set: LJP008 HA1E 24H-dasatinib-1.11
